Organism: Mus musculus
Source: Enrichr library RNAseq Automatic GEO Signatures Mouse
Set type: genes differentially expressed between conditions of a GEO RNA-seq study

Up-regulated or higher (250):
Abhd14b, Ablim2, Acp5, Acvrl1, Adam22, Adcy3, Adgrl3, Adra1a, AI464131, Aif1, Akap17b, Alas1, Aldoc, Angpt2, Ankrd35, Apbb2, Arhgap19, Asb13, Atg9b, B3galnt1, Batf3, BC021767, BC025920, BC037034, Bmp2,
C1qb, C1qc, C5ar1, C5ar2, Cacna1a, Cadm1, Card11, Ccdc9b, Ccsap, Cd4, Cd59a, Cdk15, Cela1, Cep131, Chp2, Chrm3, Clcn2, Clec12a, Cntfr, Col15a1, Ctnnal1, Ctsk, Cyp2j6, Cyria, Daam2,
Dbndd2, Dbp, Dcakd, Dchs1, Depdc7, Dnaaf9, Dock3, Dpt, Dusp7, E2f1, Eef1a2, Eef2k, Eid1, Hlf, Epb41l2, Eps8l1, Erdr1x, Evi2, F13a1, Fads1, Fam117a, Fcgr1, Fchsd2, Fnbp1, Folr2,
Frmd4b, Fto, Gdpd5, Glb1, Gm10036, Gm10548, Gm19065, Gm20056, Gm26712, Gm29609, Gm42785, Gm42791, Gm6505, GM9747, Gpatch1, Gpc2, Gpd1, Gpr162, Gpr55, Gprc5c, Grap, Grap2, Gstp1, H2-M2, H2ac25,
H2bc12, H2bc13, H4c9, Hexb, Hmgcs1, Hnrnph3, Hoxa11, Hoxc10, Htr2b, Htra1, Hyal2, Idi1-ps1, Ifit2, Ifit3, Igsf9, Igtp, Inpp5j, Insig1, Invs, Irgm2, Itih4, Kdm6b, Kdr, Kitl, Klra17,
Lacc1, Lgr5, Lingo1, Lpl, Lrp5, Map3k12, Mapkapk3, Marcks, Mixl1, Mlh1, Mmp27, Morc3, Mov10, Mpp7, Mro, Ms4a14, Ms4a6b, Ms4a7, Mtcl1, Mthfr, Mtmr10, Napb, Nfatc2, Nme4, Nme6,
Nnt, Npas4, Nudt19, Nudt2, Osgin1, Pakap, Parp1, Pcp4l1, Pde4a, Pde5a, Pdgfa, Pdgfc, Pgap1, Pgap6, Pgbd1, Pak1, Pla2g2d, Plekha8, Plod1, Plxna2, Plxna3, Pml, Pnrc1, Poc1a, Ppargc1a,
Ppp1r12b, Ppp1r13b, Mbp, Prkar1b, Prss50, Rab13, Rab4a, Ralgps1, Rapgefl1, Rasa1, Reps2, Rgs7bp, Rnf225, Rnf43, Rtn4rl1, Scamp5, Selenbp2, Selenop, Sesn1, Sgsm1, Sh3bgrl2, Siglec1, Sipa1l2, Slc18a1, Slc26a11,
Slc40a1, Slc45a4, Slc9b2, Slco2b1, Slit1, Sned1, Snx33, Speg, Stab1, Stab2, Stard4, Stra6l, Svep1, Syn1, Tagap, Tanc2, Tbc1d2, Tdg-ps2, Tfrc, Tgtp2, Tlr9, Tma7, Tmeff1, Tmem171, Tmem178,
Tmem221, Tmod1, Tnrc18, Treml2, Trf, Triqk, Trpm1, Tspan10, Ttc3, Ttc39a, Twf2, Utrn, Vash2, Vxn, Wdfy1, Wfikkn2, Wfs1, Wwox, Zfp395, Zfp462, Zfp467, Zfp516, Zfp579, Zkscan3, Zkscan4

Down-regulated or lower (250):
9130401M01Rik, Abcb1a, Acsbg3, Adamtsl5, Adora2a, Akr1c12, Akr1e1, Ank, Ankrd33b, Aoah, Apoc2, Arhgef3, Arl4c, Ass1, Atp2a3, AU019823, B3gnt5, Bcl2, Bcl2a1a, Bcl2a1b, Bcl2a1d, Brcc3, C4b, Ca5b, Ca6,
Cbfa2t3, Ccdc88a, Ccl27a, Ccnc, Ccr1, Ccr2, Ccrl2, Cd14, Cd200r4, Cd209a, Cd24a, Cd300lg, Cd33, Cdkn1a, Ceacam1, Ceacam19, Cfb, Cfh, Cgnl1, Cgref1, Chi3l1, Chst11, Cisd2, Clec4e, Clec4n,
Clec5a, Col6a6, Coq10b, Crem, Cryzl1, Cxcl2, Cxcl3, Cyb5d2, Cytip, Cyth1, Dcstamp, Dennd3, Dennd4a, Dgkg, Dhx29, Dusp10, Edil3, Emd, Emilin2, F5, Fabp3, Fam177a2, Fam217b, Fam219a, Fam78b, Fbxl2,
Fgr, Fndc3a, Fosb, Fpr2, Fyn, G0s2, Gabbr2, Gch1, Gfod1, Ggps1, Glipr2, Gm10709, Gm12070, Gm13241, Gm13841, GM21967, Gm4202, Gm8210, Gmfg, Gna15, Gramd1b, Gtf2h2, H2bc4, Hal, Havcr2,
Heatr1, Hemk1, Hfe, Hopx, Ifitm6, Il11ra1, Il1a, Impdh1, Inhba, Ino80c, Itga5, Itgal, Jarid2, Jph3, Kbtbd2, Kcna3, Klf16, Klhdc4, Kpna1, Krt80, L1cam, Lgals8, Lilrb4b, Lipo3, Lonrf1,
Lpcat2, Lrp8, Lrrfip1, Lsp1, Lta4h, Ltbp1, Lyz2, Malt1, Mamld1, Mcemp1, Mcm9, Metrnl, Mgst3, Mreg, Mrgbp, Mrpl57, Msr1, mt-Nd5, Mtr, N4bp3, Naaa, Naip1, Ncf1, Nck1, Nedd9,
Nlrp3, Npy, Ear2, Nudt16, Nus1, Nxpe4, Osm, Padi4, Palm, Pals2, Parvg, Pde2a, Pde4d, Pef1, Pepd, Pfkp, Pglyrp2, Pid1, Plaur, Plcb1, Plekhg1, Pon2, Ppt1, Prdx6, Prg4,
Ptgfrn, Ptgir, Pycard, Rab11fip1, Rab20, Rab3d, Rai14, Resf1, Retnla, Retsat, Rgs1, Ric1, Ryr1, S100a8, S1pr4, Saa3, Samd11, Samsn1, Sdhaf2, Selp, Sla, Serpinb1a, Serpinb2, Serpinb9b, Gda,
Slc2a6, Slc35e4, Slc67a1, Slc71a2, Slc7a11, Slc9a4, Slpi, Smpdl3a, Sphk1, Spn, Spryd7, Srgn, Stac2, Stat4, Stau2, Stk24, Syne3, Syt3, Tank, Tapbpl, Tbce, Tcn2, Tgm2, Tjp2, Tlr2,
Tma7-ps, Tmco1, Tmsb10, Tmx4, Tnfaip3, Trem1, Trim13, Tspan5, Tstd2, Ttc32, Ube2n-ps1, Ugcg, Ugp2, Usp2, Vegfa, Wdr54, Zfp268, Zfp708, Zfp984, Zfp991, Zfp992, Zfp993, Znf41-ps, Zscan12

Gene set: Wild Klf4 Peritoneal Macrophages GSE107016 1
Study: GSE107016
